Organism: Homo sapiens
Source: Harmonizome dataset Tahoe Therapeutics Tahoe 100M Perturbation Atlas
Set type: drug perturbation
Association: gene-drug perturbation associations by differential expression of gene following drug perturbation
Measurement: gene expression by RNA-seq

Increased expression (100):
NEDD4L, EXT1, ABL2, RPS6, SAMD4A, MYH9, HDAC9, ASPH, EFNA5, PABPC1, HIVEP2, TEAD1, TPT1, PPP1R15A, INTS6, MYO10, NABP1, TMSB10, HNRNPA2B1, RPS3, EGR1, MARCHF4, TLE4, ZSWIM6, TRIO,
RUNX1, PPP6R3, RPL23, ASAP1, RAB7A, APLP2, NAP1L1, PRKG1, GLS2, RPS12, HSPA8, SMURF2, ADAM32, DOCK4, AEBP2, RTN4, RALY, JMJD1C, EIF4A1, H1-4, ACTG1, RPS21, CORO1C, FLNA, PLEC,
EHMT1, PTPRG, EEF1D, RPL37A, RPL4, TM4SF1, PPP1R10, TXNIP, RPLP0, PRKCE, BRIP1, DNAJA1, HMGA2, JUN, ERC1, EIF4G3, CALD1, MCTP1, KDM4B, DDX5, USP34, AGO2, RASSF8, RPL12, RPS17,
CREB5, RPLP2, SLC9A1, MSN, SLC4A7, NCOR2, ATF3, CD163L1, EEF1A1, RPS23, RPS4X, MAD1L1, HNRNPH1, RPL26, NAV3, NALF1, RPL7A, MCL1, RPL11, FUS, RPS19, WNT2B, KLHL29, EIF1, BRD2

Decreased expression (100):
MMP12, CD109, VIM, ADAM19, TPM4, ENKUR, ELL2, HSP90B1, FN1, ITGB1, UGCG, AKAP12, ERO1A, PTK2, KLF7, ANXA2, FNDC3B, C2CD2, ZNF292, P4HA1, SERPINE1, UBA6, TANC2, RBMS1, TGFBR2,
ANKRD28, CDK17, ADAM9, RBPJ, CNOT2, LIMCH1, LIMS1, RFX8, MAP4K4, RAI14, PKM, NRP2, CTSB, SLC8A1, NAMPT, PTBP3, RIGI, PNISR, BDNF, VCL, PDE4D, WDR45B, CALM1, ABCA1, VCAN,
KPNB1, AHNAK, SEPTIN7, MAP3K2, MAP4K5, TMEM123, AKT3, ANTXR2, SAMD3, ARHGAP18, DLC1, NPC1, PGK1, NTM, VDAC1, BTG1, VEZT, ERRFI1, PTPN1, TXNRD1, BMPR2, ZMYM2, CLIC4, RNF145, WWC1,
PDIA3, RAB6A, MAML2, YWHAZ, KYNU, ATP13A3, ARID2, LDHA, RFX7, ARHGAP21, PTPN12, NUP58, IFI16, TMEM200A, CEP170, NPEPPS, KDM7A, SCD, TMEM41B, MLLT10, GLMN, SMAD3, CAV1, USP3, LRRFIP1

Gene set: Anethole trithione_LOX-IMVI
Anethole trithione perturbation in LOX-IMVI cell line (Tahoe Therapeutics)
